# CRCGN014_HEPG2_24H:K24

Organism: Homo sapiens
Source: Harmonizome dataset Carcinogenome Chemical Perturbation Carcinogenicity Signatures
Set type: small molecule perturbation
Association: gene-small molecule perturbation associations by differential expression of gene following small molecule perturbation
Measurement: gene expression by L1000 assay

UnTrt perturbation at 24 h in HEPG2 (Carcinogenome)

Increased expression (17):
ABCC5, CCL2, PEX11A, CHN1, MAPKAPK5, P4HTM, MLLT11, CXCL2, GPER1, MINDY1, KCNK1, AMDHD2, IKZF1, CRTAP, CEMIP2, BIRC2, RRS1

Decreased expression (16):
IARS2, SMNDC1, SLC35F2, RNF167, TLR4, CNDP2, OXA1L, LDHD, HAT1, GNAS, DDIT4, CD320, RALA, SCCPDH, PEG10, WDR5B
